Gene set: CPC005 MCF7 6H-bibu 1361 dihydrochloride-10.0
Species: Homo sapiens
Database: Enrichr library LINCS L1000 Chem Pert
Set type: genes differentially expressed after treatment with a drug or compound
Resource: https://clue.io/

Up-regulated or higher (32):
TGM2, CLOCK, CASQ2, CACYBP, DLGAP4, NAXD, ZNF83, ADH5, DCAF11, NOTCH1, BATF, PVALB, ABCC5, TMEM109, ANXA2P2, ISYNA1, OGFRL1, VCAM1, CDC20, CLPX, CBFA2T2, ABL1, DSG2, DNAH17, ITGB5,
PVR, CLEC4A, PRDX6, ENPP1, NR2E3, L1CAM, NFATC4

Down-regulated or lower (8):
VIPAS39, KIAA0319L, SPEN, IFNA2, CHI3L1, ECPAS, GABRR2, BCL7A
